Experiment: ZMAT4 SIRNA MCF7 HUMAN GSE79586 RNASEQ DOWN
Species: Homo sapiens
Database: ChEA3 benchmark signatures
Content: genes that go down after a single transcription factor is knocked out, knocked down or overexpressed (GEO study)

Genes (117):
- AARS1 (alanyl-tRNA synthetase 1)
- ACTG1 (actin gamma 1)
- AHCY (adenosylhomocysteinase)
- ALDOA (aldolase, fructose-bisphosphate A)
- ASNS (asparagine synthetase (glutamine-hydrolyzing))
- ASS1 (argininosuccinate synthase 1)
- CALM3 (calmodulin 3)
- CANX (calnexin)
- CAPNS1 (calpain small subunit 1)
- CASP14 (caspase 14)
- CBX5 (chromobox 5)
- CLSTN2 (calsyntenin 2)
- DDIT4 (DNA damage inducible transcript 4)
- EEF1A1 (eukaryotic translation elongation factor 1 alpha 1)
- EEF1G (eukaryotic translation elongation factor 1 gamma)
- EEF2 (eukaryotic translation elongation factor 2)
- EIF3E (eukaryotic translation initiation factor 3 subunit E)
- EIF4A2 (eukaryotic translation initiation factor 4A2)
- EIF4B (eukaryotic translation initiation factor 4B)
- EIF4H (eukaryotic translation initiation factor 4H)
- ENO1 (enolase 1)
- ERBB3 (erb-b2 receptor tyrosine kinase 3)
- ESYT1 (extended synaptotagmin 1)
- GANAB (glucosidase II alpha subunit)
- GAPDH (glyceraldehyde-3-phosphate dehydrogenase)
- GRN (granulin precursor)
- H4C14 (H4 clustered histone 14)
- HACD3 (3-hydroxyacyl-CoA dehydratase 3)
- HIPK1 (homeodomain interacting protein kinase 1)
- HMGN2 (high mobility group nucleosomal binding domain 2)
- HNRNPA1 (heterogeneous nuclear ribonucleoprotein A1)
- HNRNPC (heterogeneous nuclear ribonucleoprotein C)
- HNRNPH3 (heterogeneous nuclear ribonucleoprotein H3)
- HNRNPUL1 (heterogeneous nuclear ribonucleoprotein U like 1)
- HNRNPUL2 (heterogeneous nuclear ribonucleoprotein U like 2)
- HSP90AA1 (heat shock protein 90 alpha family class A member 1)
- HSPA1A (heat shock protein family A (Hsp70) member 1A)
- LARP1 (La ribonucleoprotein 1, translational regulator)
- MAGED2 (MAGE family member D2)
- MRPL9 (mitochondrial ribosomal protein L9)
- MT-CO1 (mitochondrially encoded cytochrome c oxidase I)
- MT-ND4 (mitochondrially encoded NADH dehydrogenase 4)
- MT-ND5 (mitochondrially encoded NADH dehydrogenase 5)
- MT-ND6 (mitochondrially encoded NADH dehydrogenase 6)
- MYL6 (myosin light chain 6)
- NACA (nascent polypeptide associated complex subunit alpha)
- NFE2L1 (NFE2 like bZIP transcription factor 1)
- NME2 (NME/NM23 nucleoside diphosphate kinase 2)
- NONO (non-POU domain containing octamer binding)
- NOTCH3 (notch receptor 3)
- NUCKS1 (nuclear casein kinase and cyclin dependent kinase substrate 1)
- PABPC1 (poly(A) binding protein cytoplasmic 1)
- PDXK (pyridoxal kinase)
- PFKL (phosphofructokinase, liver type)
- PGK1 (phosphoglycerate kinase 1)
- PHB1 (prohibitin 1)
- PPP1R12A (protein phosphatase 1 regulatory subunit 12A)
- PRDX5 (peroxiredoxin 5)
- PRR11 (proline rich 11)
- PTMA (prothymosin alpha)
- PTMS (parathymosin)
- PTPRF (protein tyrosine phosphatase receptor type F)
- RACK1 (receptor for activated C kinase 1)
- RCN2 (reticulocalbin 2)
- RHOC (ras homolog family member C)
- RPL10A (ribosomal protein L10a)
- RPL11 (ribosomal protein L11)
- RPL12 (ribosomal protein L12)
- RPL13A (ribosomal protein L13a)
- RPL17 (ribosomal protein L17)
- RPL18 (ribosomal protein L18)
- RPL18A (ribosomal protein L18a)
- RPL23 (ribosomal protein L23)
- RPL26 (ribosomal protein L26)
- RPL27 (ribosomal protein L27)
- RPL29 (ribosomal protein L29)
- RPL3 (ribosomal protein L3)
- RPL30 (ribosomal protein L30)
- RPL32 (ribosomal protein L32)
- RPL39 (ribosomal protein L39)
- RPL4 (ribosomal protein L4)
- RPL41 (ribosomal protein L41)
- RPL5 (ribosomal protein L5)
- RPL6 (ribosomal protein L6)
- RPL7 (ribosomal protein L7)
- RPL7A (ribosomal protein L7a)
- RPL8 (ribosomal protein L8)
- RPL9P8 (ribosomal protein L9 pseudogene 8)
- RPLP0 (ribosomal protein lateral stalk subunit P0)
- RPLP1 (ribosomal protein lateral stalk subunit P1)
- RPS10 (ribosomal protein S10)
- RPS11 (ribosomal protein S11)
- RPS14 (ribosomal protein S14)
- RPS15A (ribosomal protein S15a)
- RPS18 (ribosomal protein S18)
- RPS2 (ribosomal protein S2)
- RPS23 (ribosomal protein S23)
- RPS24 (ribosomal protein S24)
- RPS3 (ribosomal protein S3)
- RPS3A (ribosomal protein S3A)
- RPS4X (ribosomal protein S4 X-linked)
- RPS5 (ribosomal protein S5)
- RPS6 (ribosomal protein S6)
- RPS7 (ribosomal protein S7)
- RPSA (ribosomal protein SA)
- SLC25A6 (solute carrier family 25 member 6)
- THBS1 (thrombospondin 1)
- TMSB10 (thymosin beta 10)
- TPD52L2 (TPD52 like 2)
- TPI1 (triosephosphate isomerase 1)
- TPT1 (tumor protein, translationally-controlled 1)
- TRIQK (triple QxxK/R motif containing)
- TUBA1B (tubulin alpha 1b)
- TUBA1C (tubulin alpha 1c)
- UBE2H (ubiquitin conjugating enzyme E2 H)
- WNT2B (Wnt family member 2B)
- ZNF217 (zinc finger protein 217)
